Set: Methyl Salicylate-444 mg/kg in Corn Oil-Rat-Liver-3d
Species: Rattus norvegicus
Database: Enrichr library DrugMatrix
Set type: genes differentially expressed in rat or human cells and tissues after a compound
Resource: https://ntp.niehs.nih.gov/drugmatrix/

Up-regulated or higher (287):
Abcd3, Acaa1b, Acaa2, Acadm, Acat1, Acbd6, Ace, Acox1, Acsl1, Acsl4, Acsm2, Acta2, Adh1c, Adh7, Adora3, Adtrp, Ahcy, Aig1, Akr7a3, Alad, Ankrd13c, Anpep, Ap2m1, Apoa2, Apoc1,
Apoe, Apoo, Atf3, Atp1b1, Atp5f1a, Bag3, Bckdhb, Bltp1, Bmal1, Btg2, Calm2, Canx, Ccnl1, Cd63, Cdc50a, Cdh1, Cept1, Ces1c, Chac1, Chchd3, Chka, Chkb, Cidea, Cisd3, Clk4,
Clns1a, Clpx, Clu, Cmbl, Comt, Cops4, Coq3, Cp, Cpq, Cpt1a, Cpt2, Cr1l, Crat, Creg1, Creld2, Crot, Ctnnbl1, Ctsl, Cycs, Cyp17a1, Cyp2a2, Cyp2c22, Cyp2c6, Cyp3a23-3a1, Cyp51,
Decr1, Uox, Dstn, Dusp5, Dynll1, Egfr, Ehhadh, Eif3h, Eif4e, Eif5, Enc1, Enpep, Ephx1, Ephx2, Esd, Fabp1, Fabp7, Fads1, Fads2, Fetub, Fos, Ftcd, Fth1, G0s2, Gadd45a,
Gars1, Gck, Gclc, Gdf15, Glod5, Gnai3, Gnpnat1, Grpel1, Gstm1, Gsta3, Gstt3, Gtf2b, Gys2, Hacl1, Hadh, Hadhb, Havcr1, Herpud1, Hmga2, Hmgcr, Hmgcs1, Hnrnpf, Hnrnpk, Hp, Hsd17b10, Hspa8,
Hspb8, Hspe1, Idi1, Ier2, Ifrd1, Igfbp2, Il1a, Il1rap, Immt, Irf7, Irf9, Jun, Kdelr2, Klf6, Kynu, Lactb2, Lamp1, Larp7, Lars1, Ldha, Ldhal1, LOC302085, Lrpprc, Lss, Lypla2,
Macroh2a1, Maob, Mapk6, Mat1a, Mbl1, Mcrip2, Me1, Mfsd2a, Minpp1, Mlycd, Mpst, Mrpl18, Mrps18b, Mrps35, Mst1, Mtarc2, Nae1, Ndel1, Ndufa3, Ndufv2, Nedd4l, Nedd8, Nlgn2, Nme1, Npm1,
Nqo1, Nsdhl, Nudt4, Nudt7, Nupr1, Oas1k, Ola1, Orm1, Osbpl9, Otc, Parp16, Pcbp1, Pdia3, Pdia4, Pdk4, Pdlim1, Pex11a, Pgam1, Pgrmc1, Pgrmc2, Plekhb1, Plk2, Pmvk, Pnpla2, Pnpt1,
Pnrc1, Popdc2, Ppcs, Ppp1cb, Ppp1cc, Ppp1r15a, Ppp2ca, Prdx4, Psma2, Psma4, Psma5, Psmb3, Psmb7, Psmc1, Psmc5, Psmd13, Psmd2, Ptpn21, Rack1, Ran, Rbis, Retsat, RGD1309362, RGD1564906, Rheb,
Rnf139, Rpl6, Samm50, Serp1, Serpina3c, Serping1, Sigmar1, Slc10a1, Slc16a1, Slc22a7, Slc25a20, Slc25a25, Slc27a2, Slc38a2, Slc3a2, Slc40a1, Smcp, Snrpel1, Sod1, Sorbs1, Spcs3, Srsf5, Stip1, Sult1a1, SULT1C1,
Sult1e1, Sumo3, Tacr1, Tardbp, Tfam, Tgoln2, Timm13, Timm8a1, Tm4sf4, Tmed10, Tmem14c, Tmem150a, Tmem176a, Tnf, Tsku, Txnip, Ube2g2, Ube2l6, Ubqln1, Ugdh, UGT1A6, Ugt2b15, Unc50, Uqcrc2, Usp18,
Usp3, Vdac2, Vmp1, Vnn1, Xpo1, Yars1, Yipf5, Ywhag, Ywhah, Zfp36, Zfp36l1

Down-regulated or lower (313):
Anapc5, Khk, Bcap31, Lrpap1, Echdc2, Pdia5, Pgls, Lcat, Ssr2, Tmem218, Csrp1, Ltap1, Napa, Mtch2, Ctdsp1, Cmpk1, Manf, Nme3, Ubl4a, Taldo1, Rnls, Selenof, Eef1b2, F10, Apoa1,
Stmp1, Acadl, Pfdn5, Dnase1l3, Gjb1, Polr2i, Echs1, Fmo5, Ndfip1, Dpys, Dynlt3, Abcc2, Cisd1, Atp5mf, Lipc, Vkorc1, Sult2a1, Etf1, Mrpl17, Stap2, Pgap6, Nt5e, Coq9, Spp2, Sqor,
Sert1, Asic3, Asgr2, Phb2, Cyp1a2, Nop10, Abcc6, Rps11, Churc1, Cyp7a1, Aox1, C3, Cyp4f6, Oaf, Chtopl1, Serpina3m, Emc3, Rpl32, Txndc15, Nrep, Scp2, Cyp3a18, Lhpp, Vtn, Dhtkd1,
Pop5, Tmem256, G6pc1, St3gal6, Cpn1, Tat, LOC100125365, Icam1, Gabarap, Arhgef19, Ttn, Ppp2r5e, Rnase4, Lamp2, Cldn3, Gc, Clta, Hsbp1, Psmd4, Mrpl53, Ak3, Ppp1r3c, Ndufb5, Pfdn1, Sparc,
Prph, Slco2b1, Pah, Nme2, Sars1, Erp29, Cebpa, Tram1, Atp5mc3, Ebpl, Abhd14b, Baat, Ddc, Srd5a1, Selenow, Azgp1, Micos10, Katnbl1, Ang, Mat2b, Rps6, Pnp, Fbxo9, Mrps24, Dmgdh,
Akr1a1, Tagln2, Atp5f1d, Gchfr, Slc22a18, Slpi, Arap1, Ndufb11, Sdhb, Apoa5, Rps19, Rab11a, Yipf1, Myh9, Tln2, Mdh2, C9, Slc22a1, Pecr, Mpnd, Stard10, Pts, Banf1, Furin, Rab29,
Wbp1l, Etfb, Pemt, Acox2, Col18a1, Pklr, Dio1, Ugp2, Sdhd, Pxmp2, Map2k5, Shmt2, Aadac, Plbd2, Psme1, Slc6a13, Amfr, HSD3B, Pon2, Rpl23, Mrps5, Serpind1, Ppdpf, Osgin1, Babam2,
Nubp1, Ip6k1, Hrg, Snw1, Use1, Wbp2, Atp6v0b, Cd302, Ccl6, Laptm4b, Gamt, Tnfsf12, RGD1561181, Rbp1, Ei24, Pgk1, Serpina10, Trap1, Ndufs7, Mrpl32, Sc5d, Pbld1, Atp6ap2, Klkb1, Mgmt,
Pacc1, Cuta, Rps17, Alcam, Gdi2, Mrfap1, Avpr1a, Cth, Cideb, Plpp3, Mpp1, Slc25a10, Gsta2, Rps10, Stac3, Serf2, Tsc22d1, Bsg, Mvk, RGD1565157, Mif, Ncln, Abcf2, Gbe1, Trim28,
Reln, Uqcrh, Csad, Ppa1, Acly, Aldh3a2, Pck1, Prelid1, Mtarc1, LOC120101643, Dnpep, Glul, Atp5f1c, Hal, Ddx6, Spc24, Cul3, Nit2, Mrps7, Macrod1, Cxcl12, C18h18orf32, Cd74, Rnf10, Plg,
Eif3g, Txn1, Hao2, Rida, Serpina3n, Apcs, Pabir1, Slc37a4, Akr1c14, Ca3, Zfand6, Grhpr, Pigr, Lrp1, Cela1, Dram2, Lman1, Mpc1, Perp, Rpl10, Atp5mc1, Tpt1, Hspa5, Ndufb8, Rpl39,
Rcbtb2, Fam120a, Btf3, Cops9, Dgat2, Ninj1, P4hb, Akap4, Rarres2, Haao, Ethe1, Tst, Abhd2, Cavin3, Guk1, Nipsnap3a, Rps15, C1qb, Cdo1, Ibsp, Tmbim6, Nit1, Stt3b, Pon1, Sf3b2,
Ndufa5, Wsb2, Abat, Psmg1, Pttg1ip, Wdr83os, Stmn1, RT1-Da, Atp5mc2, Rps20, Rpl10a, Urah, Gcgr
